BE-28-QT65_0.1uM
Homo sapiens, Harmonizome dataset NIBR DRUG-seq U2OS MoA Box Gene Expression Profiles

Dose=0.1uM, Cgs 26303, Endothelin-Converting Enzyme (ECE) Inhibitors;Neprilysin (Enkephalinase, Neutral Endopeptidase, NEP) Inhibitors targeting ECE1, MME, ECE2 (Novartis, 132968)

Link: https://pubchem.ncbi.nlm.nih.gov/compound/132968
Set type: drug perturbation
Association: gene-drug perturbation associations by differential expression of gene following drug perturbation
Measurement: gene expression by RNA-seq

Increased expression (27):
STOML2 MYL2 PGP FAU PPDPF TAGLN GSTP1 THOC6 APRT LGALS1 PSMB3 RPS15 PIH1D1 RPS16 ATOX1 EEF1A1 LBHD1 SNU13 KRT18 GNG5 NDUFA11 RHOT2 DDTL TPM2 NDUFB10
UQCRC1 LAS1L

Decreased expression (49):
- DHRS2 (dehydrogenase/reductase 2)
- ID1 (inhibitor of DNA binding 1)
- ALDH3A2 (aldehyde dehydrogenase 3 family member A2)
- TOMM5 (translocase of outer mitochondrial membrane 5)
- BNIP3L (BCL2 interacting protein 3 like)
- TOE1 (target of EGR1, exonuclease)
- MRPL43 (mitochondrial ribosomal protein L43)
- COX7A2 (cytochrome c oxidase subunit 7A2)
- ACTG1 (actin gamma 1)
- SPAG7 (sperm associated antigen 7)
- YBX1 (Y-box binding protein 1)
- MTCH1 (mitochondrial carrier 1)
- IGBP1 (immunoglobulin binding protein 1)
- HNRNPAB (heterogeneous nuclear ribonucleoprotein A/B)
- APEX1 (apurinic/apyrimidinic endodeoxyribonuclease 1)
- SRSF9 (serine and arginine rich splicing factor 9)
- CEBPD (CCAAT enhancer binding protein delta)
- NME1-NME2 (NME1-NME2 readthrough)
- AGPAT1 (1-acylglycerol-3-phosphate O-acyltransferase 1)
- UNG (uracil DNA glycosylase)
- SLC27A4 (solute carrier family 27 member 4)
- PYURF (PIGY upstream open reading frame)
- RNASE3 (ribonuclease A family member 3)
- FHL2 (four and a half LIM domains 2)
- TRADD (TNFRSF1A associated via death domain)
- HNRNPDL (heterogeneous nuclear ribonucleoprotein D like)
- ZDHHC16 (zDHHC palmitoyltransferase 16)
- ANKRD40 (ankyrin repeat domain 40)
- PCBP1 (poly(rC) binding protein 1)
- PARD3 (par-3 family cell polarity regulator)
- TPT1 (tumor protein, translationally-controlled 1)
- ERH (ERH mRNA splicing and mitosis factor)
- RTL8A (retrotransposon Gag like 8A)
- NTM (neurotrimin)
- RBM3 (RNA binding motif protein 3)
- DPP3 (dipeptidyl peptidase 3)
- NUP62 (nucleoporin 62)
- TSPAN3 (tetraspanin 3)
- GDF11 (growth differentiation factor 11)
- RFX2 (regulatory factor X2)
- CCDC167 (coiled-coil domain containing 167)
- SPPL2A (signal peptide peptidase like 2A)
- DDX55 (DEAD-box helicase 55)
- SELENOH (selenoprotein H)
- DYM (dymeclin)
- SDHAF3 (succinate dehydrogenase complex assembly factor 3)
- LDHD (lactate dehydrogenase D)
- RHOC (ras homolog family member C)
- PPP6C (protein phosphatase 6 catalytic subunit)
